Organism: Homo sapiens
Source: Enrichr library Microbe Perturbations from GEO
Set type: genes differentially expressed after infection
Resource: http://www.ncbi.nlm.nih.gov/geo/

Up-regulated or higher (318):
ACTR2, ADH5, ADIRF, ADM, AGR2, AKR1B10, AKR1C3, ALDH1A1, ALDH1A3, ALDH3A1, ALYREF, ANKRD37, ANP32B, ANXA2P2, ANXA5, AP2M1, AP2S1, AREG, ARF4, ARL6IP1, ARL6IP5, ARPC1A, ARRDC3, ATP5MC1, ATP5MK,
B4GALT5, BANF1, BCAP31, BEX3, BHLHE40, BLCAP, BTG1, BZW1, C19orf48P, CALM2, CALR, CAPZA2, CASP1, CCL20, CCN1, CCN2, CCNE2, CD55, CDK1, CEACAM6, CENPW, CFAP20, CHP1, CKS2, CLDN11,
CORO1C, COX5B, COX6C, COX7A2, COX7B, COX7C, CS, CTSV, CXCL1, CXCL2, CXCL3, CXCL8, CYP1A1, CYP1B1, DCAF6, DCXR, DDIT4, DDT, DDX21, DDX39B, DHRS9, DKK1, DUSP5, DUT, DYNLT1,
EBPL, EEF1A1, EEF1A1P9, EGR1, EHF, EIF3E, EIF3H, EIF4H, EIF5A, EMC4, EPHX1, ERRFI1, F3, FABP5, FAM110C, FEN1, FKBP3, FOS, FOSL1, FTH1, FUCA2, FXYD3, GCLC, GDI2, GLOD4,
GLUD1, GLUL, GNL3, GPR87, GPX1, GPX2, GTF3C6, H19, H4C3, HAT1, HIF1A, HMGN3, HNRNPA1P10, HNRNPA3, HNRNPAB, HNRNPC, HNRNPF, HNRNPH1, HNRNPK, HSBP1, HSPD1, ID1, IDI1, IER2, IER3,
IER5, IFNGR1, IFNGR2, ILF2, IRF2BP2, IRF2BPL, ITM2B, JUNB, KLF10, KLF4, KLF5, KPNA2, KRT18, KRT19, KRT4, KRT5, KRT8, LBH, LDHB, LGALS3, LIF, LMNB1, LOC100288985, LOC100505937, LOC100507328,
LY6E, MAFF, MALL, MAPK6, MMADHC, MOB4, MORF4L1, MRFAP1, MRPL13, MRPL21, MRPL36, MT-CO2, MT-ND3, MT-ND4, MT1HL1, MTHFD1, MYC, MYL6, NAA50, NAMPT, NCBP2, NCOA7, NDUFA8, NDUFAB1, NEAT1,
NFKBIA, NFKBIZ, NHERF1, NME1, NQO1, NSA2, NUCKS1, NUSAP1, NUTF2, OAZ1, OIP5, OSTC, PARK7, PCLAF, PCNA, PDCD10, PDP1, PHF5A, PHLDA1, PIGY, PIM3, PKM, PLAAT4, PLAC8, PLK2,
PMAIP1, POMP, PPIB, PPP1CA, PPP1R15B, PPP4C, PRDX1, PRDX4, PRDX6, PRIM1, PRKAR1A, PRTFDC1, PSMA6, PSMB1, PSMB3, PSMB4, PSMB5, PSMB6, PSMB7, PSMC3, PSMC5, PSMC6, PTGES3, PTGS2, PTHLH,
PTPRO, RAB38, RAB5IF, RACK1, RAP2B, RARS1, RCN2, RGS2, RND3, RNF149, RPA3, RPF2, RPL13A, RPL13AP6, RPL23, RPL24, RPL28, RPL34, RPL36AL, RPL39, RPN1, RPS2, RPS20, RPS29, RPS3,
RPS6, RPS8, RRM2, RTRAF, SAT1, SEC11A, SEC61G, SELENOT, SELENOW, SEM1, SERINC1, SETP4, SGK1, SINHCAF, SKP2, SLC38A2, SLC71A3P, SLPI, SMNDC1, SNRNP40, SNRPB, SOD1, SOWAHC, SPCS2P4, SRP9,
SRSF5, SRSF9, SSR2, SSR4, STIP1, STRA13, SUB1, TATDN1, TIPARP, TLNRD1, TM2D2, TMCO1, TMED2, TMEM14A, TMSB4X, TMX1, TMX2, TNFAIP3, TNFAIP8, TNFRSF1A, TP53, TRIB1, TRIM16, TRMT112, TSKU,
TXN, TXNRD1, UCA1, UFM1, UGCG, UGT1A10, VBP1, VEGFA, VMP1, WNT5A, XRCC6, YWHAE, YWHAZ, ZFAND5, ZIC2, ZNF367, ZSWIM6, ZWINT

Down-regulated or lower (282):
AARS1, ACSL3, ACTB, ACTG1, ACTN1, ACTN4, ADAR, AJUBA, AKR1B1, ALCAM, AMOTL2, ANXA3, ANXA8, APEX1, APOBEC3B, ARMCX6, ASNS, ASS1, ATF4, ATP5F1E, ATP5MJ, ATP6V1A, BASP1, BUD31, C19orf53,
C3, CAP1, CAPN2, CAPNS1, CAPRIN1, CAV1, CBX3, CCNI, CD44, CD82, CDC42EP3, CHMP5, CIAO2A, CLSTN1, COXFA4L3, CST6, CSTB, CTSH, CXXC5, CYC1, CYFIP1, CYP24A1, DAG1, DDR1, DDX47,
DNAJA3, DNAJB1, DTX4, DUS1L, DYNLL1, EEF2, EFR3A, EIF2S2, EIF3I, EIF4EBP1, EIF5, ELOB, EPCAM, ERLIN1, ERO1A, ETFA, F8A1, FAM220A, FAT1, FAU, FDPS, FGFBP1, FHL2, FLNA, FTL,
FXYD5, GALNT2, GANAB, GARS1, GEMIN4, GOT2, GPRC5A, GPX4, GSTP1, GTF2IP1, HIGD2A, HK1, HLA-B, HLA-C, HLA-G, HSP90B1, HSPA1A, HSPA1B, HSPA5, HSPA8, HSPH1, IARS1, IFI27, IFIT1, IFIT3,
IFITM1, IFRD2, IGFBP7, IRAK1, ISCU, ITGA2, ITGAV, ITGB6, JAG2, KIF5B, KPNB1, KRT17, KTN1, LAMB1, LAMB3, LAMC1, LAMC2, LAMTOR5, LAPTM4A, LASP1, LCN2, LGALS1, LGALS3BP, LOC100505584, LRRC47,
LRRC8A, LUZP6, MAF1, MAL2, MAPK1IP1L, MARS1, MDH2, MET, MIF, MIR1244-3, MMP1, MMP10, MMP13, MMP7, MRPL24, MT-ATP6, MT-CO1, MT1E, MTCH1, MTCH2, MX1, MYD88, MYO1B, MYOF, NACA,
NAT10, NAXE, NBPF14, NBPF15, NBPF9, NCKAP1, NCOA4, NDUFA9, NDUFB4, NDUFB9, NDUFS6, NIBAN1, NIPSNAP2, NME1-NME2, NOMO2, NXN, OAT, ORC6, P4HB, PABPC3, PAPSS1, PARP4, PDLIM1, PEA15, PFN1,
PGAM1, PHB2, PI4KAP1, PIGS, PLAT, PLOD3, PMEPA1, POLD4, POLR2L, POM121C, PPA1, PPIA, PRPF8, PRSS23, PSMD2, PTMA, PTPRK, PUF60, QSER1, RAB1B, RAB25, RAC1, RAN, RASA1, RBP1,
RPL11, RPL22, RPL26, RPL32, RPL35, RPL36, RPL36A, RPL4, RPL5, RPL6, RPL7A, RPL7L1, RPL8, RPLP0, RPN2, RPS13, RPS15, RPS17, RPS18, RPS26, RPS27, RSL24D1, RTN4, S100A10, S100A11,
S100A9, SACK1D, SCD, SCRN1, SDCBP, SELENOF, SEMA3C, SET, SF3B2, SFN, SHISA5, SHMT2, SLC12A7, SLC1A3, SLC1A5, SLC7A5, SMIM30, SNHG1, SON, SQOR, SRP14, SRSF2, SUMO2, TAGLN2, TALDO1,
TARS1, TBC1D2, TCEAL4, TGFBI, TGM2, THAP12, THBS1, TMED7, TMEM14C, TMEM184C, TMEM258, TMEM45A, TMSB10, TOMM7, TPX2, TRAM1, TRIM28, TSPO, TUBA1B, TUBA4A, TUBB3, TUBB4B, TUBB6, TXNIP, UBB,
UBC, UBE2E3, UQCR10, VPS51, WARS1, XPOT, ZDHHC20

Gene list: Streptococcus pneumoniae TIGR4_human_pharyngeal epithelial cells_GDS3041_microbe:17
Study: GDS3041
